# DUSP28

Organism: Homo sapiens
Source: CM4AI KOLF21J CRISPRi Gene Perturbation Atlas, Harmonizome

Up-regulated genes (265):
AADACL4, ABCC9, ABHD15, ABLIM3, ACHE, ACOX2, ADAM18, AFAP1, AGAP2, AKR1C2, AMZ1, APOL1, ARSA, ASB15, ASB5, ASCL1, ASXL3, ATOH7, ATP13A5, ATP6V0D1, BDKRB1, BFSP2, BMP3, BTBD7, C11orf16,
C2orf69, C2orf80, C8orf90, CA5A, CALHM3, CAMK4, CATSPER3, CBY2, CCDC198, CCDC83, CCNI, CD109, CD160, CD226, CD5, CDH5, CETP, CHIT1, CIMAP1B, CIMIP2A, CLDN14, CLIC2, CMBL, COX7A1, COXFA4L3,
CSF3R, CSNK2A2IP, CST11, CXXC5, CYP2A6, DAPL1, DDOST, DDX49, DDX53, DNAI7, DPF2, DPY30, DRICH1, DYNAP, ECHDC1, EDN1, EFHB, EIF2B1, ELL3, EPHB2, EPHB3, FAM107A, FBXL22, FH, FILIP1,
FOXD1, FRAT1, FSHR, FXYD6, GALNTL5, GATA2, GDPD3, GFI1B, GFRA2, GGTA1, GIMAP4, GJA4, GLUD2, GLYATL1B, GMPR2, GOLGA6C, GOLGA6L4, GOLGB1, GPR150, GPR61, GPR78, GPRC6A, GRAPL, GRIN3A, GTSE1,
GTSF1, HEXA, HMOX2, HPX, HRCT1, HSPA1L, IFT25, IL2RA, IL4, IL40, IQCH, IRAG2, ISLR, ITGA11, ITGAL, ITGAM, ITGB2, ITIH2, KCNA5, KCNK16, KCTD5, KHSRP, KIF2B, KLF2, KLF6,
KLHL33, KRTAP13-4, KRTAP5-10, LDHAL6B, LILRB3, LMNTD2, LOC124903233, LRRIQ3, LRRIQ4, LTAP1, LY6S, MACROH2A1, MAP1LC3C, MEFV, METTL21C, MINAR2, MRPS30, MSL1, MTF1, MUC4, MXD1, MYBPC3, MYO1A, NCR3, NDST4,
NEUROD2, NLN, NLRP9, NMB, NOX3, NTHL1, OPRM1, OR4D9, P2RX6, PARVG, PCSK1, PDCD1, PDCD2L, PDZD11, PHACTR3, PHB1, PHOX2A, PIP4K2B, PLA2G4E, PLCH2, PMCH, POU2AF2, PPEF2, PPP1R14D, PRR23A,
PSMC1, PTH2, R3HDM4, RAB39A, RAB6D, RASGRF1, RASGRP1, RBMS1, RGS11, RHAG, RHCG, RIOX1, RLN3, RNF128, RNF183, RNF5, ROPN1, RSPH4A, RTP1, RXFP1, S100A9, S100G, SCAI, SCEL, SCML4,
SCN10A, SCN2B, SEC63, SERPINB3, SETSIP, SFTPA1, SIRAL1, SLC17A8, SLC22A16, SLC25A1, SLC5A9, SLFN11, SMAD4, SMIM9, SMPX, SPAG8, SPDYC, ST18, STARD6, STEAP4, STMN4, STRIT1, TBC1D3L, TCP11, TDRD9,
TERB2, TEX28, TEX38, TGM1, TIE1, TLK1, TMED7, TMEM134, TNFSF13B, TNPO3, TNS4, TOMT, TPSG1, TPTE, TRHR, TRIM72, TSHZ1, TSKS, TTLL2, TUBA4B, TUBB2B, TUBB8, UBXN11, UCP3, UFSP1,
UNC13A, UPP2, UQCC6, VCAM1, VIT, WARS2, WDFY2, WFDC9, WFIKKN1, WIZ, ZAP70, ZBTB34, ZC3H18, ZNF560, ZNF98
